Bmal1 Liver Knockout ZT0 GSE70499
Mus musculus, Enrichr library RNA-Seq Disease Gene and Drug Signatures from GEO

Study: GSE70499
Set type: genes differentially expressed between conditions of a GEO RNA-seq study
Resource: http://www.ncbi.nlm.nih.gov/geo/

Up-regulated or higher (497):
Aass, Abcb11, Abcc2, Abcc3, Acaa2, Acadvl, Acat3, Acsm1, Actb, Adam11, Adh1, Adh5, Adipor2, Adk, Agpat3, Agt, Agxt, Agxt2, Ahcy, Ahsg, Ak3, Akr1a1, Akr1c14, Akr1c6, Alas1,
Aldh1a1, Aldh1l1, Aldh2, Aldh4a1, Aldh6a1, Aldh7a1, Aldh8a1, Aldh9a1, Aldob, Ambp, Amdhd1, Amfr, Amy1, Ang, Angptl3, Aox3, Apoa1, Apoa2, Apoa5, Apob, Apoc1, Apoc3, Apoc4, Apoe, Apof,
Apoh, Apon, Aqp9, Arg1, Asgr1, Asgr2, Ass1, Atf5, Atp1a1, Atp2a2, Atp5f1a, Atp5f1b, Atp5mc3, Atp5pb, Azgp1, B2m, BC089597, Bhmt, Bhmt2, Bsg, C3, C4b, C4bp, C8b, C8g,
C9, Calr, Canx, Cat, Cbs, Ccni, Cd164, Cd81, Cdo1, Cep85, Cers2, Ces1c, Ces2a, Ces3a, Ces3b, Cfb, Cfh, Cfhr2, Cfi, Chchd2, Chd9, Chp1, Clpx, Clu, Cluh,
Cnbp, Col18a1, Comt, Coq8a, Cox4i1, Coxfa4, Cp, Cpb2, Cpn2, Cps1, Cpt1a, Creg1, Crot, Crp, Cth, Ctsb, Ctsd, Ctsl, Ctsz, Cyb5a, Cyp27a1, Cyp2a12, Cyp2c29, Cyp2c37, Cyp2c40,
Cyp2c50, Cyp2c54, Cyp2c55, Cyp2c67, Cyp2c68, Cyp2c69, Cyp2c70, Cyp2d10, Cyp2d22, Cyp2d26, Cyp2d9, Cyp2e1, Cyp2f2, Cyp2j5, Cyp3a11, Cyp3a25, Cyp4a10, Cyp4a14, Cyp4f14, Cyp4v3, Cyp7a1, Cyp7b1, Dbi, Dcaf11, Ddah1,
Ddi2, Ddx5, Dgat2, Dhcr24, Dmgdh, Dnaja1, Dpyd, Dpys, Echdc2, Echs1, Eef1a1, Eef1b2, Eef1g, Eef2, Egfr, Ei24, Eif1, Eif4a1, Eif4a2, Eif4b, Eif4g1, Eif4g2, Eif5a, Elovl2, Elovl3,
Elovl5, Ephx1, Errfi1, Esd, Etfa, Etfb, Etfdh, Etnk2, F10, F12, F2, F5, Fah, Fbp1, Fetub, Fga, Fgb, Fgg, Fgl1, Fh1, Fn1, Ftcd, Fth1, Ftl1, G6pc1,
Gabarap, Gabarapl1, Ganab, Gapdh, Gc, Gcdh, Gckr, Ghr, Gjb1, Glo1, Gls2, Glud1, Glul, Glyctk, Gm10275, Uba52rt, Gm15500, Gm29216, Gm7536, Gm9843, Gnas, Gnmt, Got1, Got2, Gpat4,
Gpt, Gpt2, Gpx1, Grhpr, Gstk1, Gstm1, Gstm2, Gstm3, Gstm6, Gstz1, Gulo, H2-D1, H2-K1, H2-Q10, H6pd, Haao, Hacl1, Hadha, Hdlbp, Hebp1, Hectd2, Hgd, Hibadh, Hmgcs2, Hnf4a,
Hnrnpa2b1, Hp, Hpd, Hpn, Hpx, Hrg, Hsd17b6, Hsd3b3, Hsd3b5, Hsd3b7, Hsp90aa1, Hsp90ab1, Hsp90b1, Hspa5, Hspa8, Hspa9, Hspd1, Ifitm3, Igf1, Igfbp2, Igfbp4, Inmt, Insig2, Itih1, Itih2,
Itih3, Itih4, Itm2b, Ivd, Klkb1, Kmo, Kng1, Kynu, Lamp1, Lamp2, Lap3, Lcat, Ldha, Lgals9, Lipc, Lonp2, Lpl, Lrg1, Lrp1, Ly6e, Mat1a, Mbl1, Mbl2, Mdh1, Mgst1,
Msrb1, mt-Nd2, mt-Nd6, Mttp, Mug1, Mug2, Mup10, Mup20, Mup3, Naca, Nat8f2, Ndrg2, Ndufs2, Nipsnap1, Nnmt, Nr1i3, Nrn1, Nudt7, Oat, Oaz1, Orm1, Os9, Otc, P4hb, Pah,
Paics, Pck1, Pcx, Pdia3, Pdia6, Pecr, Pemt, Pgam1, Pgrmc1, Phyh, Pigr, Pipox, Plg, Pon1, Ppia, Ppp1r3b, Ppp1r3c, Prdx1, Prdx6, Prlr, Proc, Proz, Psap, Ptms, Pttg1ip,
Pygl, Pzp2, Qdpr, Qsox1, Rack1, Raet1d, Rarres2, Rbp4, Rdh7, Reep6, Rgn, Rida, Rnase4, Rorc, Rpl10-ps3, Rpl11, Rpl13, Rpl13a, Rpl14, Rpl17, Rpl18, Rpl18a, Rpl19, Rpl21, Rpl23,
Rpl23a, Rpl24, Rpl26, Rpl3, Rpl30, Rpl32, Rpl35a, Rpl4, Rpl41, Rpl6, Rpl7, Rpl7a, Rpl8, Rpl9, Rplp0, Rplp1, Rps10, Rps11, Rps12-ps3, Rps13-ps1, Rps14, Rps15, Rps17, Rps18, Rps2,
Rps24, Rps25, Rps27, Rps27a, Rps3, Rps3a1, Rps4x, Rps5, Rps6, Rps8, Rps9, Rpsa, Rrbp1, Rxra, Sardh, Scarb1, Scarb2, Scp2, Sdc1, Sdc2, Sdha, Selenbp1, Selenop, Sema4g, Sephs2,
Serpina10, Serpina12, Serpina1a, Serpina1b, Serpina1c, Serpina1d, Serpina3k, Serpina3n, Serpinc1, Serpind1, Serpinf1, Serpinf2, Serping1, Slc10a1, Slc22a1, Slc25a15, Slc25a22, Slc25a23, Slc25a25, Slc25a3, Slc25a39, Slc27a2, Slc27a5, Slc38a3, Slc38a4,
Slc39a14, Slc7a2, Slco1a4, Slco1b2, Sod1, Sord, Srrm2, Srsf5, St3gal1, Stard10, Stra6l, Sult1d1, Sult2a8, Surf4, Tat, Hc, Tdo2, Tfr2, Tle5, Tmbim6, Tmem176a, Tmem176b, Tmem205, Tmprss6, Tmt1b,
Tpt1, Trf, Tst, Ttc36, Ttpa, Ttr, Tubb2a, Ubb, Ubc, Ugp2, Ugt2a3, Ugt2b1, Ugt2b34, Ugt2b35, Ugt2b36, Ugt2b5, Ugt3a2, Upb1, Uroc1, Vcp, Vtn, Wbp1l

Down-regulated or lower (497):
Zfp979, Depp1, 9030619P08Rik, Creb5, A1bg, Btbd8, Aacs, Abcb1a, Abcc4, Abcc5, Abcd3, Abhd6, Abi3bp, AC132444, AC152063, Acaa1b, Acacb, Acot11, Acot3, Acox1, Acss2, Adam12, Adam33, Adamts10, Adamtsl2,
Adgrg2, Adh6-ps1, Adra1a, Adrb3, Afmid, Ak4, Alas2, Alb, Aldh3a2, Aldh3b3, Aldoc, Ank3, Apol9a, Apom, Aqp4, Aqp8, Arhgef16, Arhgef9, Arl13b, Arrdc2, Arrdc3, Arsa, Art4, As3mt, Asns,
Atg16l2, Treml6, Bach2, Bag2, Bbc3, BC005561, BC064078, Bdnf, Bhlhe41, Blnk, Bmal1, Bmf, Bmp7, Brdt, C1s1, Ca3, Cables1, Caln1, Capn8, Ccdc24, Ccnd1, Cd207, Cd276, Cdc14b, Cdc42ep5,
Cdh1, Cdkl2, Cep162, Cerkl, Ces1b, Ces1d, Ces1e, Ces4a, Chd3, Chrm1, Chrna4, Chst3, Clcn6, Clec2h, Clic5, Clstn3, Col15a1, Col27a1, Col6a3, Colgalt2, Cpap, Cphx1, Cpsf4l, Cpxm1,
Crybg2, Crygn, Csad, Csrp2, Ctsc, Cux2, Cxcl13, Cyp17a1, Cyp26a1, Cyp26b1, Cyp26c1, Cyp2a22, Cyp2a4, Cyp2b13, Cyp2d34, Cyp2d37-ps, Cyp2d40, Cyp2d41-ps, Cyp3a16, Cyp3a41a, Cyp3a41b, Cyp3a44, Cyp3a63-ps, Cyp46a1, Cyp4a12a,
Cys1, D130043K22Rik, D630045J12Rik, Dact1, Dclk3, Dct, Dhcr7, Dio1, Disp2, Dntt, Dpt, Dpy19l3, Dsg1c, Dyrk2, Eci3, Eepd1, Efna3, Egr1, Eif4e3, Elovl6, Eml6, Emp2, Enah, Enho, Erbb3,
Esr1, Ethe1, Extl1, Fabp1, Fads1, Fam47e, Fasn, Fdps, Fgf1, Fitm1, Fmn1, Fmo3, G6pdx, Gabbr2, Gabrq, Gadd45a, Gal3st1, Gale, Gas6, Gbp11, Gcnt4, Gda, Gdf15, Gm10052, Gm10108,
Mug7-ps, Gm10359, Gm10382, Gm10600, Tmed2b, Atp6-ps, Gm12070, Gm12671, Gm12895, Gm12896, Zfp982, GM13225, Zfp993, Gm13340, Gm14288, Gm15452, GM15662, Gm19680, GM20425, Mtrnr2l7, Ccl21d, GM21962, Anxa11, Gm26992, Gm28661,
Gm29920, Gapdhrt, Zbed6, Gm4294, Gm4956, Gm5859, Gm7463, Gm8893, Gm8941, Gvin4, Gm9797, Unc93a2, Gngt1, Gpam, Gpat3, Gpc1, Gprin3, Gpx7, Grip2, Grk3, Grm8, Gsn, Gsta1, Gsta2, Gsta4,
Gstp1, Gstp2, H1f2, H2-K2, H2-Q5, H2-Q6, H2-Q7, H2bc6, Hamp2, Hba-a1, Hba-a2, Hbb-bs, Hbb-bt, Hes6, Heyl, Hmgcs1, Hsd11b1, Hspb1, Htra4, Hunk, Id1, Ifi27l2b, Ift70b, Igfbp5, Ighm,
Igkc, Il17rb, Insig1, Ipmk, Kbtbd11, Kcnk10, Klf12, Krt18, Krt23, Krt8, Kyat1, Kyat3, Lama3, Lars2, Lipg, Lnpep, Lrat, Ltbp4, Lyz2, Maff, Mapk15, Marco, Mcm10, Me1, Tmt1a2,
Mgst3, Mid1ip1, Mlkl, Mlxipl, Mme, Mn1, Mr1, mt-Atp6, mt-Atp8, mt-Co1, mt-Co2, mt-Co3, mt-Cytb, mt-Nd1, mt-Nd3, mt-Nd4, mt-Nd4l, mt-Nd5, Mterf2, Mup-ps10, Mup-ps12, Mup-ps13, Mup-ps14, Mup-ps16, Mup-ps19,
Mup-ps5, Mup-ps6, Mup11, Mup12, Mup13, Mup14, Mup15, Mup16, Mup17, Mup19, Mup2, Mup5, Mup6, Mup7, Mup8, Mup9, Naip2, Nap1l3, Nat8, Nat8f5, Nat8f6, Nipal1, Nlrc5, Nr0b2, Nr1d1,
Nr1d2, Nrep, Nrp1, Nrp2, Odad3, Ogn, Olfml1, Orm3, Osbpl3, Paqr7, Paqr9, Pclo, Pcp4l1, Pdcd4, Pdzk1ip1, Peg3, Perp, Pik3c2a, Plet1, Plpp5, Pltp, Pmvk, Pnpla3, Postn, Ppl,
Ppp1r1b, Proca1, Prodh2, Prss8, Prxl2b, Ptgr1, Rab23, Rab36, Rab9b, Rarb, Rasgrp2, Rbl1, Rcan2, Rdh11, Rec114, Rec8, Reck, Reep5, Retsat, Rnf125, Rnf152, Rnf186, Rogdi, RP23-402O17, Rps13,
Rps13-ps2, Rps6ka1, Rrm2, Rsph4a, Rtl8b, S1pr5, Saa4, Sc5d, Scd1, Selenbp2, Serpina1e, Serpina4-ps1, Serpina6, Serpinb8, Serpine2, Sgk2, Sgms2, Sgsm1, Sh2d4a, Shank2, Slc10a2, Slc12a7, Slc13a2, Slc16a11, Slc17a2,
Slc1a5, Slc22a26, Slc22a27, Slc22a7, Mup1, Slc25a27, Slc26a6, Slc2a5, Slc35d2, Slc39a5, Slc47a1, Slpi, Smad9, Smim1, Smim22, Smyd1, Sorbs1, Sox7, Sparcl1, Spatc1l, Spry4, Spsb4, Sspo, St3gal6, St6galnac4,
Steap2, Steap3, Ston2, Sulf1, Sult2a1, Sult2a3, Sult2a2, Sult2a5, Sult3a1, Sult3a2, Sult5a1, Susd4, Syne3, Syne4, Synpo, Sytl1, Tacc2, Tafa2, Tbc1d30, Tcirg1, Ten1, Tfpi2, Tgm1, Thrsp, Tiam2, Tnfaip8l3,
Tlcd1, Tlcd2, Tlr5, Tmc7, Tmem51, Tmem98, Tmprss4, Tnfaip2, Tnfrsf19, Tnfrsf22, Tnfsf10, Tnxb, Tpm2, Trib3, Trim30d, Ucp2, Ugt1a10, Ugt1a5, Ugt1a9, Ugt2b37, Unc13b, Unc5b, Uox, Upp1, Utp14b,
Vcl, Vpreb3, Vsig4, Wfdc17, Wfdc2, Wfdc21, Wnk4, Xirp1, Xlr3a, Xlr4b, Zap70, Zdhhc2, Zfand4, Zfp28, Zfp518a, Zfp773, Zfp820, Zfp871, Zfp292, Zfp445, Zfp467, Zfp750
